Set: Genes Up-Regulated In Expression In The Heart Of Mice Inducibly Expressing Celf1 For 72 H GSE56185
Species: Mus musculus
Database: Enrichr library HDSigDB Mouse 2021
Study: GSE56185
Set type: gene signatures collected for Huntington's disease research
Resource: https://www.hdinhd.org/

Genes (1134):
Aaas, Aasdhppt, Abcc12, Abcc2, Abcd4, Abhd4, Abhd5, Abi1, Abraxas2, Acbd5, Actg1, Actr1a, Actr2, Adam8, Adamts4, Adgrb1, Adrb3, Aen, Aff4, Ago3, Ahcy, Akap14, Akap8l, Aldh8a1, Alg10,
Alg11, Alkbh1, Alkbh8, Alx3, Amh, Ammecr1l, Amn, Anapc7, Ankdd1b, Ankmy1, Ankrd12, Ankrd13c, Anks3, Anxa5, Aoc2, Ap1s2, Ap3s1, Apaf1, Apbb1ip, Apc, Api5, Apobec1, Apobr, Appbp2, Arhgap11a,
Arhgap15, Arhgap19, Arhgap22, Arhgap5, Arhgef4, Arid4b, Arl14ep, Arl5a, Arl5b, Arnt, Arpp19, Arrdc3, Artn, Ascl2, Ascl3, Ash1l, Aspm, Atad1, Atad2b, Atad5, Atf2, Atf3, Atf7, Atf7ip, Atg12,
Atg14, Atg3, Atl2, Atoh7, Atp4a, Atp6v1a, Atp6v1b2, Atp6v1c2, Atrx, Aunip, Azin1, Bak1, Baz2b, Bbc3, Bbs4, Bbs5, Bbx, Bcap29, Bcl3, Bclaf1, Bclaf3, Bdkrb1, Bdp1, Bet1l, Bfar,
Bicdl1, Bloc1s6, Bmi1, Bmp8a, Bmpr1a, Bmyc, Bnipl, Bpnt1, Brix1, Brwd3, Bscl2, Bsdc1, Btaf1, Btbd10, Btg2, Bud31, Bzw1, Cacybp, Calhm5, Calm1, Calm2, Calr, Canx, Capza1, Casp3,
Casp4, Casp8ap2, Cbfa2t2, Cbll1, Cby1, Ccar1, Ccdc117, Ccdc137, Ccdc15, Ccdc163, Ccdc17, Ccdc18, Ccdc186, Ccdc198, Ccdc39, Ccdc47, Ccdc59, Ccdc66, Ccdc86, Ccdc88a, Ccl17, Ccl2, Ccl22, Ccl7, Ccnl1,
Ccno, Ccnt1, Ccp110, Ccr2, Ccser2, Cd101, Cd164l2, Cd2ap, Cd302, Cd5l, Cdc27, Cdc73, Cdh11, Cdh3, Cdk12, Cdk7, Cdkn1a, Cdv3, Cdx4, Cebpe, Cebpz, Celf1, Cenpt, Cep170, Cep170b,
Cep295, Cep83, Cep89, Cercam, Cfap206, Cfhr1, Cfl1, Ch25h, Champ1, Chd2, Chd5, Chd8, Chmp3, Chordc1, Chrnb2, Chrne, Cilk1, Cimip2a, Ckap5, Cldn9, Clint1, Clock, Clp1, Clpp, Cmpk1,
Cnot4, Cnot7, Cnot9, Cog8, Col7a1, Cops2, Coq10b, Cox20, Cpeb4, Cplx3, Cpne1, Cpsf6, Cpt1c, Crebrf, Crnkl1, Cryba1, Cryga, Csf2, Csf2rb2, Csf3, Csnk1g1, Csnk1g3, Csrnp2, Cstf1, Ctdspl2,
Ctr9, Cul4b, Cwf19l1, Cxcl3, Cyb5d1, Dao, Dcaf10, Dcp1a, Dcun1d1, Dcun1d3, Dcxr, Ddi2, Ddias, Ddit4l, Ddx21, Ddx24, Ddx4, Ddx5, Ddx52, Ddx56, Ddx60, Dek, Depdc7, Desi2, Dffb,
Dhrs2, Dhx15, Dido1, Diras1, Dkk4, Dmtf1, Dmxl1, Dnah9, Dnajb9, Dnajc3, Dnali1, Dnm1l, Dnttip2, Dppa2, Drc1, Drd4, Dync2h1, Dzip1, Eapp, Eda2r, Edaradd, Edem1, Eea1, Eed, Efnb2,
Egr1, Egr2, Egr3, Ehhadh, Ei24, Eid3, Eif1ad, Eif2b1, Eif2s1, Eif2s2, Eif3a, Eif3g, Eif4a1, Eif4a2, Eif5, Eif5b, Elapor1, Elavl4, Ell2, Elmo3, Eloa, Eloc, Emc7, Enc1, Eola1,
Epgn, Erbb3, Ercc5, Erich6, Erlec1, Ero1a, Erp44, Esco1, Esf1, Esx1, Etf1, Etv3, Evi5, Evpl, Exoc5, Exosc8, Exosc9, Exph5, Fabp7, Faf2, Fam133b, Fam186b, Fam216a, Fam219a, Fam76b,
Fam8a1, Fancd2os, Fancm, Far2, Fas, Fastkd5, Fat1, Fbxo45, Fbxw7, Fbxw9, Fcrlb, Fem1c, Fgf23, Filip1l, Fip1l1, Fkbpl, Flvcr1, Fmr1, Fnbp1l, Fos, Fpgt, Frs2, Fscn2, Ftsj3, Fzd3,
Fzd5, G2e3, Gadd45b, Gan, Gast, Gatad2b, Gbp2b, Gclm, Gdf15, Gemin6, Gfer, Ggps1, Ghsr, Glipr1, Glipr1l2, Glrx3, Gmeb1, Gmpr2, Gmps, Gnai3, Gnaq, Gnl3, Gnpnat1, Gnrh1, Golga7,
Gosr1, Got1l1, Gpa33, Gpalpp1, Gpatch3, Gpbar1, Gpbp1, Gpkow, Gpr151, Gpr156, Gpr87, Grik5, Gspt1, Gsr, Gss, Gtf2e1, Gtf2f1, Gtf3c4, Gtf3c6, Gtpbp4, Gtse1, Guca1b, Guf1, H2aj, Haao,
Hat1, Hcrt, Hdgfl3, Hdx, Heatr9, Hells, Henmt1, Herc4, Hif1a, Hinfp, Hirip3, Hltf, Hmces, Hmgcr, Hmgn5, Hmmr, Hmox1, Hnf1a, Hnrnpc, Hnrnpd, Hnrnpdl, Hnrnph1, Hnrnpll, Hnrnpr, Hnrnpu,
Homez, Hsd17b13, Hsd17b6, Hsf4, Hsp90aa1, Hsp90b1, Hspa9, Hvcn1, Icam1, Ifna14, Ift54, Ikzf5, Il10, Il18, Il1rn, Il2, Il21r, Il23a, Impact, Impdh2, Inhbc, Ino80, Ino80d, Ints12, Ints2,
Ints6, Ipo7, Ippk, Iqcb1, Irf2, Itpkc, Jak2, Jak3, Jmy, Junb, Kat6a, Katna1, Kbtbd2, Kctd11, Kctd5, Kdelr2, Kdm2a, Kdm4a, Khdc4, Khnyn, Kidins220, Kif18b, Kif20b, Kin, Klb,
Klhdc7a, Klhdc9, Klhl10, Klhl11, Klhl22, Klhl42, Kmt2a, Kmt2c, Knop1, Kpna4, Krit1, Krr1, Lamp2, Larp4, Ldlrad1, Leap2, Leo1, Lif, Limk2, Lin54, Lin7c, Lin9, Llph, Lnpep, Lpgat1,
Lrif1, Lrit2, Lrrc24, Lrrc45, Lrrd1, Lss, Luc7l, Luc7l3, Luzp1, Ly96, Mad2l1bp, Madcam1, Mafk, Mak, Mak16, Map3k14, Map3k2, Map3k8, Map4k1, Map7, Mapk8, Mapre1, Marchf7, Marco, Matn3,
Matr3, Max, Mbtd1, Mc5r, Mcemp1, Mcm5, Mcm7, Mdm2, Mdm4, Med1, Med10, Med13, Med19, Med4, Megf11, Mep1b, Mesp2, Met, Mettl27, Mettl6, Mex3c, Mfsd2a, Mfsd8, Mga, Mib1,
Mier1, Mier3, Mitd1, Mkln1, Mlec, Mllt10, Mllt11, Moap1, Mob1b, Mob4, Morc4, Morf4l2, Mphosph10, Mphosph6, Mphosph8, Mpped1, Mrc1, Mreg, Mrps22, Mrs2, Msantd2, Msh4, Msh6, Msr1, Mtdh,
Mterf4, Mtf1, Mtf2, Mtif2, Mtpn, Muc19, Mvp, Mybl1, Myd88, Mynn, Myoz1, Mysm1, N4bp2l2, Naa15, Naa16, Nabp1, Napb, Nasp, Nat1, Nbeal1, Ncbp2, Ncf2, Ndc80, Ndel1, Necap1,
Nek5, Nemf, Nfatc2ip, Nfatc3, Nfkb2, Nfkbiz, Nfya, Nfyb, Ngb, Nhlrc3, Nhp2, Nif3l1, Nifk, Nin, Nipal4, Nipbl, Nkain2, Nkapd1, Nktr, Nmd3, Nme1, Noc3l, Nol6, Nom1, Nop2,
Nop58, Npm1, Nppb, Nsa2, Nsrp1, Nsun6, Nubp1, Nucks1, Nucleolin, Nup153, Nup35, Nup50, Nus1, Odr4, Olr1, Omg, Orc4, Ormdl2, Oser1, Osgin2, Osmr, Otor, Otub2, Oxr1, P4hb,
Paf1, Pafah1b2, Pan3, Pank3, Papolg, Parg, Parp6, Pbdc1, Pcf11, Pcgf3, Pdcd10, Pdcd2, Pdcd4, Pdia3, Pdpk1, Pfn2, Pggt1b, Phax, Phc3, Phex, Phf1, Phf10, Phf3, Phf8, Phip,
Phlda3, Phospho2, Pidd1, Pik3c2a, Pik3r3, Pikfyve, Pip5kl1, Pkd1l3, Pla2g2e, Plaa, Plagl2, Plaur, Plcd4, Plekha8, Plekhf2, Plk2, Plk4, Pls1, Pls3, Plxna1, Pmm1, Pmp2, Pnn, Pnrc2, Poldip3,
Polk, Polr1c, Polr3e, Pou2f1, Ppig, Ppil4, Ppm1a, Ppm1d, Ppm1n, Ppp1r15a, Ppp1r1c, Ppp1r2, Ppp2r2a, Ppp2r2d, Ppp2r3c, Ppp2r5d, Ppp2r5e, Ppp3r1, Ppp4r2, Ppp4r3a, Ppp4r3b, Ppp6c, Prdm14, Primpol, Prkci,
Prpf38b, Prpf39, Prpf40a, Prpf4b, Prr30, Prrc2c, Prrg2, Prss53, Psma5, Psma6, Psmb1, Psmb3, Psmb6, Psmc1, Psmc3ip, Psmc4, Psmc5, Psmd11, Psmd13, Psmd14, Psmd4, Psmd7, Psmd8, Pten, Ptges3,
Ptp4a1, Ptpdc1, Ptpn1, Ptpn2, Ptpn23, Ptpn4, Ptpn6, Ptx3, Qprt, Qrfpr, Qtrt1, Rab18, Rab1a, Rab40c, Rab44, Rab5a, Rab5c, Rab6a, Rab8b, Rabgef1, Rac3, Rad51, Rad51d, Rad52, Rala,
Ramacl, Ranbp2, Rangap1, Rapgef6, Rassf1, Rb1cc1, Rbbp6, Rbbp8, Rbbp8nl, Rbis, Rbm12, Rbm26, Rbm34, Rbmx, Rc3h1, Rc3h2, Rcc1, Rchy1, Rd3, Rel, Resf1, Rev3l, Rexo4, Rfesd, Rflna,
Rfx7, Rfxap, Rheb, Ric1, Rictor, Riok2, Riok3, Ripk1, Ripk2, Rlf, Rnd1, Rnf103, Rnf121, Rnf181, Rnf2, Rnf216, Rnf4, Rngtt, Rnmt, Rpe, Rpp30, Rps27, Rps27l, Rpusd2, Rrh,
Rrm2, Rrp36, Rsbn1, Rsrc2, Rtraf, Rttn, Rufy2, Ruvbl2, Saa2, Sack1h, Samd4b, Samtor, Sap30bp, Sarnp, Sass6, Sat1, Saxo2, Saxo4, Scaf4, Scg5, Scml2, Scn3b, Scyl2, Sdad1, Sde2,
Sebox, Secisbp2, Sele, Selenos, Selp, Sema6a, Senp5, Sertad1, Sesn2, Setd1a, Setd2, Sf3b1, Sfmbt1, Sfpq, Sgpp1, Sh2d5, Sh3yl1, Shisal2b, Shld2, Simc1, Sirt1, Ska2, Skp1, Slbp, Slc10a3,
Slc18a2, Slc19a2, Slc23a3, Slc25a18, Slc25a36, Slc25a48, Slc26a3, Slc27a3, Slc28a1, Slc2a6, Slc2a9, Slc35d1, Slc35f2, Slc39a7, Slc3a2, Slc72a1, Slc7a6os, Slco4a1, Sltm, Slu7, Smarca1, Smarca5, Smarcad1, Smc3, Smc4,
Smg1, Smg8, Smn1, Smu1, Snip1, Snrnp40, Snrnp48, Snrpd1, Snx16, Socs3, Socs4, Son, Sos1, Spaca3, Spag1, Spag5, Spast, Spata1, Spata21, Spc25, Spdl1, Sphk1, Spred3, Sqstm1, Srfbp1,
Srr, Srsf10, Srsf5, Ssb, St13, St7l, Stam, Stard6, Stox2, Strbp, Styx, Sugt1, Sulf2, Sumo1, Surf1, Svop, Swt1, Sycp2, Syncrip, Tab3, Tac4, Taf13, Taf15, Taf3, Taf5,
Taf7, Taok1, Tap1, Tas1r2, Tas1r3, Tbc1d15, Tbc1d8, Tbr1, Tbx6, Tceanc2, Tctn1, Tdp2, Tdrd12, Tec, Tent2, Terb1, Terf1, Tert, Tet2, Tex10, Tfrc, Tgfbr1, Tgm5, Tgm6, Tgs1,
Thap1, Thap12, Thbs1, Thyn1, Tiprl, Tktl1, Tlr7, Tm4sf20, Tm9sf4, Tma16, Tmc4, Tmed5, Tmem128, Tmem140, Tmem17, Tmem178b, Tmem200a, Tmem209, Tmem236, Tmem39a, Tmf1, Tmprss12, Tmprss5, Tmtc3, Tmx2,
Tmx3, Tnfaip3, Tnfrsf10b, Tnfrsf11b, Tnfrsf4, Tnfsf11, Tnrc6a, Tnrc6b, Top1, Top2b, Topors, Tor1aip2, Tor1b, Tprkb, Tra2a, Triap1, Trim13, Trim15, Trim23, Trim63, Trim69, Trim75, Trit1, Trmt10c, Trpc1,
Trpm7, Tsc22d2, Tshr, Tspyl2, Tsr1, Tsr3, Ttbk2, Ttc1, Ttc14, Tti2, Tubb6, Tut4, Txlng, Txndc9, Txnl1, Txnl4b, Txnrd1, U2af1, Uba6, Ubap1, Ube2d3, Ube2i, Ube2j1, Ube2o, Ube2v2,
Ube3a, Ubfd1, Ubn2, Ubxn2a, Ubxn4, Ufm1, Ufsp2, Upf2, Upf3b, Ush2a, Usp3, Usp37, Usp38, Usp42, Usp45, Usp53, Utp11, Utp18, Utp3, Uvssa, Vbp1, Vcam1, Vcpip1, Vcpkmt, Vgf,
Vipas39, Vpreb3, Vps26a, Vps35, Vps36, Vps37a, Vps45, Wapl, Washc4, Wbp11, Wbp4, Wdr44, Wdr55, Wdr75, Wdr91, Whamm, Wrap73, Xcr1, Xpa, Xrcc1, Xrn2, Yars2, Yipf3, Yipf5, Yod1,
Ypel3, Ythdc1, Ythdf2, Zbtb37, Zbtb41, Zbtb44, Zbtb5, Zc3h13, Zc3h15, Zc3h4, Zcchc12, Zfand2a, Zfas1, Zfc3h1, Zfr, Zfx, Zfyve16, Zhx1, Zkscan1, Zkscan5, Zkscan8, Zmat2, Zmat3, Zmym1, Zmym5,
Zranb1, Zranb2, Zscan10, Zscan21, Zscan25, Zup1, Zwilch, Zwint, Zxdb
